# Striatum RNA M43 Module (Ivory) PMID26900923

Organism: Mus musculus
Source: Enrichr library HDSigDB Mouse 2021
Set type: gene signatures collected for Huntington's disease research
Resource: https://www.hdinhd.org/

Genes (210):
Abcg4, Acad11, Acadvl, Acot10, Acot7, Acox3, Acsl5, Actr1b, Aen, Alg2, Ankrd9, Ano4, Anxa5, Anxa9, Ap1b1, Apbb1, Arfgap3, Arvcf, Asb13, Asb16, Atg4a-ps, Atg7, Atp9a, Bcor, Cacng7,
Capza1, Ccer2, Cd99l2, Cdkn1b, Ceacam16, Cend1, Cgrrf1, Chac1, Chpf2, Clec2l, Clip2, Clip3, Clybl, Cnpy4, Cox7a1, Cxcl5, Deaf1, Def8, Dgka, Dnajc4, Drc2, Eef2, Efna5, Ehd4, Eml2,
Eno4, Enpp3, Faah, Fabp7, Faim2, Fam185a, Fancf, Fastkd1, Fastkd2, Fez2, Fkbp1b, Fuca2, Fzd9, G6pc3, Galnt10, Gdap1l1, Gfod2, Ggt7, Gins3, Gkap1, Glrx, Gnai2, Gosr1, Gpatch2, Gpc1,
Gpr108, Gpr137, Gpr162, Hadha, Haus8, Hexim2, Hgs, Hhipl1, Hps6, Hsd17b4, Ifngr2, Klc4, Klhdc2, Lancl2, Larp1b, Letm1, Limk2, Lmbr1l, Lmx1b, Ly6e, Ly96, Lztr1, Maged2, Mapk8ip2, Mapkapk2,
Mark4, Mgst3, Miga2, Mob3a, Mospd1, Msi1, Mthfd2, Myl6b, Myo1c, Nap1l4, Ndrg3, Nicn1, Nkpd1, Nudt22, Os9, Panx2, Paox, Pdk2, Pdss2, Pgam1, Phyh, Pik3cd, Pkdcc, Plekhs1, Pmf1,
Pof1b, Pofut2, Poll, Polr1e, Polr3c, Polr3gl, Ppp1r3f, Ppp3cc, Prkra, Prmt3, Prmt5, Prmt6, Prmt7, Prss16, Psmb10, Pstk, R3hcc1, Rad51ap2, Rap2a, Rara, Rbbp8, Rhebl1, Rhov, Rph3a, Rusc1,
Rusc2, Scrn2, Selenon, Sergef, Six3, Slbp, Slc10a7, Slc19a2, Slc27a4, Slc2a6, Slc35e3, Slc45a1, Slc5a5, Slc5a6, Slc9d1, Smyd2, Snap47, Spats2l, Spmip8, Src, St6galnac4, Stambpl1, Stmn2, Stmn3, Sult4a1,
Syp, Tamm41, Tbc1d13, Tbc1d22b, Tbkbp1, Tcea2, Tdrd3, Tep1, Tlcd3b, Tm9sf1, Tmem200c, Tmem202, Tmem63b, Tnfaip1, Tnfrsf11a, Tnip1, Trappc9, Trim3, Trmt2b, Trpm4, Ttll12, Ttn, Tubb2a, Tuft1, Txnrd2,
Ublcp1, Ulk1, Vwa5b2, Wdr1, Wdr41, Xrcc2, Ywhag, Zbtb7c, Zbtb8b, Zyx

Study: PMID:26900923
